Organism: Mus musculus
Source: Enrichr library Ligand Perturbations from GEO
Set type: genes differentially expressed after treatment with a ligand
Resource: http://www.ncbi.nlm.nih.gov/geo/

Up-regulated or higher (249):
Snhg20, Abhd4, Ackr3, Acod1, Adam8, Adamts1, Adipor2, Aldoa, Angptl4, Anpep, Antkmt, Anxa1, Apcdd1, Apoe, Atp1a1, Atp5f1c, Atp5pf, Bcat1, Bicc1, Grcc10, C3, C78339, Calb1, Ccdc80, Ccl6,
Ccn2, Cd24a, Cd34, Cd74, Chchd10, Cldn3, Cldn5, Cndp2, Col3a1, Coq2, Cox4i1, Cox6a1, Cox6c, Cox8a, Csrp2, Ctla2a, Ctsb, Ctsd, Ctsl, Ctss, Cxcl12, Dcn, Ddit4l, Ddx17, Dhx30,
Dio2, Dnaja1, Efemp1, Eif3b, Eif3f, Eif3h, Elovl5, Emd, Fam110d, Fam20a, Fau, Fbl, Fbxo32, Fgl2, Fra10ac1, Ftl1, Fxyd4, Gas5, Gcnt1, Gdi2, Ggt6, Glul, Gm13777, Gsn, Gstm3,
Gsto1, H2-Ab1, H2-D1, H2-K1, H2-Q2, H2-Q5, H2-Q7, H2-T23, H2ac1, H2ac20, H2aj, Hacl2, Has2, Hba-a1, Hba-a2, Hbb-bt, Hdc, Hddc2, H2ac10, Hoxa10, Hoxd4, Hps4, Htra1, Igf2r, Igfbp7,
Ik, Irf6, Itih5, Itpr2, Kcnj8, Kctd12, Klf2, Klk11, Krtap4-6, Lamb2, Lars2, Ldhb, Lgals3, Lonp2, Lrrc17, Ltbp4, Lum, Lyz1, Lyz2, Mamdc2, Mcm6, Meis2, Mfge8, Mgp, Moxd1,
mt-Nd4l, Mt1, Mt2, Myoc, N4bp3, Nbl1, Ndp, Ndufa13, Ndufb10, Nenf, Nid1, Nid2, Nme2, Ca2, Nudt19, Oat, Osr1, Pabpc1, Paox, Pdlim1, Pdxk, Pdzk1ip1, Pdzrn3, Penk, Pigt,
Pirb, Plac8, Plet1, Plin2, Plpp3, Pls3, Prdm1, Prdx2, Psap, Psma7, Psmd3, Ptprz1, Rabac1, Raly, Ramp2, Ran, Rbm24, Rdm1, Rgma, Rgs2, Rmrp, Rnpepl1, Rpl10, Rpl12, Rpl13a,
Rpl15, Rpl17, Rpl18a, Rpl19, Rpl22l1, Rpl26, Rpl28, Rpl32, Rpl34, Rpl35, Rpl36, Rpl37a, Rpl38, Rpl39, Rpl41, Rpl7, Rprm, Rps10, Rps11, Rps13, Rps2, Rps25, Rps26, Rps27, Rps27a,
Rps28, Rps29, Rps3, S100a6, S100g, Scap, Scd2, Sec23b, Serinc1, Sf3b2, Sfrp4, Sh3bgrl3, Slc25a11, Slc25a33, Slc2a12, Slc39a4, Slc39a7, Slc5a11, Slc6a2, Snhg18, Snrpg, Sox17, Sox4, Spon2, Spp1,
Sprr2a1, Srgn, Stx18, Tgfbi, Thbd, Thrsp, Thyn1, Timm10, Tle1, Tm4sf1, Tmem158, Tmsb4x, Tnxb, Tpt1, Trem2, Tubb5, Uba52, Uqcr10, Uqcrh, Urah, Vps28, Wt1, Zfp36l1, Zfp503

Down-regulated or lower (351):
Iglc3, Resf1, Rab7b, Acaa2, Acadm, Acbd4, Acot13, Acta2, Actc1, Actg1, Actg2, Adcy6, Adgra2, Adipoq, Afap1l2, Ahnak, Amd2, Ano1, Aqp1, Arhgap10, Arhgap35, Arhgef17, Arhgef25, Arl6ip5, Atf5,
Atp5f1e, Atp5mc3, Atp6v1g1, AY036118, BC048507, Bcl6, Bdh2, Bok, Brd2, C1s1, Calm2, Capzb, Cav1, Cavin1, Cavin2, Cbr2, Cbx6, Ccdc85b, Ccnd2, Cd63, Cd81, Cdc42ep1, Cdkn1c, Cebpb, Cebpd,
Cep170b, Cfd, Cidec, Ckap4, Ckb, Clca1, Clic1, Clmp, Cnbp, Cnn1, Cnn2, Cnn3, Coa3, Col1a2, Crip2, Csde1, Csnk1e, Csrp1, Ctdsp1, Ctdsp2, Ctnna1, Cwc15, Cyp2f2, Cys1, Dab2ip,
Dazap2, Dbp, Dctn6, Ddah2, Ddit4, Ddr1, Ddx5, Dlg3, Dusp26, Dusp6, Dusp7, Dynll1, Eef1a1, Eeig2, Efnb1, Eif3l, Eml2, Erdr1x, Erf, Esr1, Eva1b, Fabp4, Fam168b, Fam171a2, Fermt2,
Fgf18, Fhl1, Flna, Fstl1, Fth1, Fus, Gabarapl1, Galnt15, Gas1, Gas6, Gm6548, Gm6607, Gm9757, Gmpr, Golga4, Gpc1, Grb7, Grn, H3f3a, H3f3b, H3c4, Hdac5, Hexim1, Hmgb1-rs17, Hmgn2,
Hnrnph1, Hnrnpk, Hsp90aa1, Hsp90ab1, Hsp90b1, Hspa1a, Hspa5, Hspa8, Hspb1, Hspb8, Hspd1, Hsph1, Htatsf1, Id1, Id2, Id3, Ier5, Ifitm1, Ifitm3, Ifngr1, Il11ra1, Inmt, Inppl1, Irf2bp2, Irf2bpl,
Itm2b, Jund, Kctd15, Klf10, Klf4, Klf7, Klf9, Krt15, Krt18, Krt5, Krt8, Laptm4a, Larp6, Ldb1, Ldha, Lgals1, Lims2, Lmna, Lmod1, Lrrc58, Ltf, Lzts2, Lzts3, Maff, Maged1,
Malat1, Map3k1, Mat2a, Mcam, Mical1, Mid1ip1, Midn, Mknk2, Mnt, Morf4l1, Morf4l2, Mpzl1, Mrfap1, Mrps6, mt-Co2, MARC2, Myh11, Myh9, Myl12b, Myl6, Myl9, Mylk, Ndrg1, Ndrg2, Neat1,
Nedd4, Nfic, Nfkbia, Nkd1, Npm1, Nptn, Nsmce4a, Nucleolin, Nudt9, Numa1, Ogn, Osbpl5, Oxct1, Pacsin3, Pcbp1, Pcmtd1, Pdgfrb, Pdia3, Pdlim3, Pdlim4, Per1, Pfdn2, Phlda3, Pja1, Pkig,
Plcd1, Plekhh3, Plekho1, Plekhs1, Plin4, Pmp22, Por, Ppp1cb, Ppp1r14a, Prap1, Prelp, Prmt1, Prnp, Prxl2b, Ptgr3, Ptma, Ptp4a2, Ptprf, Pttg1, Rab15, Rack1, Ralb, Rapgef3, Rarres2, Rasl12,
Rbbp4, Rhoc, Rhoq, Rin2, Rnf7, Rpl11, Rpl13, Rpl23a, Rpl27, Rpl3, Rpl30, Rpl5, Rpl7a, Rplp0, Rplp1, Rplp2, Rps12, Rps14, Rps15a-ps4, Rps16, Rps20, Rps4x, Rps7, Rspo1, Rsrp1,
Rusc2, Rxra, Scd1, Scpep1, Scx, Selenbp1, Selenbp2, Selenok, Serinc3, Serpinh1, Sertad3, Sf3a3, Sh3pxd2a, Ski, Slc16a11, Slc25a4, Slc29a1, Slc35e3, Slc6a6, Slc6a9, Smad1, Snrnp70, Sorbs1, Sparcl1, Spop,
Sqstm1, Srebf1, Srrm2, Srsf5, Stard3nl, Stat3, Sun1, Sun2, Synm, Tagln, Tbx3, Tcap, Tceal6, Tceal9, Tgif2, Thra, Timp2, Timp3, Tmbim6, Tmed9, Tmem109, Tmem176b, Tns2, Tpm1, Tpm2,
Tpm4, Tpst1, Trim47, Trim8, Trip6, Tsc22d1, Tsc22d3, Tspan13, Tspan4, Tuba1a, Tubb6, Txnip, U2af1, Ubb, Ubc, Vasn, Vdac1, Wasf2, Wdr1, Wtip, Wwtr1, Ybx1, Ywhah, Ywhaz, Zbtb12,
Zbtb4

Gene set: estradiol_mouse_uterus_GSE56423_ligand:93
Study: GSE56423
